CPC016 A549 24H-tubocurarine chloride-10.0
Homo sapiens, Enrichr library LINCS L1000 Chem Pert

Set type: genes differentially expressed after treatment with a drug or compound
Resource: https://clue.io/

Up-regulated or higher (45):
- ADCY9 (adenylate cyclase 9)
- ANGEL2 (angel homolog 2)
- ANGPT2 (angiopoietin 2)
- ASCL1 (achaete-scute family bHLH transcription factor 1)
- ATP5PD (ATP synthase peripheral stalk subunit d)
- BID (BH3 interacting domain death agonist)
- BLVRA (biliverdin reductase A)
- BZW1 (basic leucine zipper and W2 domains 1)
- CEP164 (centrosomal protein 164)
- CORO1A (coronin 1A)
- CTDSP1 (CTD small phosphatase 1)
- CWH43 (cell wall biogenesis 43 C-terminal homolog)
- CYP2R1 (cytochrome P450 family 2 subfamily R member 1)
- DLX5 (distal-less homeobox 5)
- E2F1 (E2F transcription factor 1)
- GRID2 (glutamate ionotropic receptor delta type subunit 2)
- GRWD1 (glutamate rich WD repeat containing 1)
- GYG2 (glycogenin 2)
- GYPA (glycophorin A (MNS blood group))
- HNRNPA3 (heterogeneous nuclear ribonucleoprotein A3)
- HRH3 (histamine receptor H3)
- IL21R (interleukin 21 receptor)
- JUN (Jun proto-oncogene, AP-1 transcription factor subunit)
- KIF17 (kinesin family member 17)
- KIF18B (kinesin family member 18B)
- KIRREL1 (kirre like nephrin family adhesion molecule 1)
- KLHL23 (kelch like family member 23)
- LHFPL6 (LHFPL tetraspan subfamily member 6)
- LIMK1 (LIM domain kinase 1)
- LMX1B (LIM homeobox transcription factor 1 beta)
- MAP2K2 (mitogen-activated protein kinase kinase 2)
- MEIS3P1 (Meis homeobox 3 pseudogene 1)
- MTMR7 (myotubularin related protein 7)
- MYC (MYC proto-oncogene, bHLH transcription factor)
- NBR1 (NBR1 autophagy cargo receptor)
- NCR3 (natural cytotoxicity triggering receptor 3)
- NTRK2 (neurotrophic receptor tyrosine kinase 2)
- PGM1 (phosphoglucomutase 1)
- PTPRF (protein tyrosine phosphatase receptor type F)
- RENBP (renin binding protein)
- RSU1 (Ras suppressor protein 1)
- TCP11L1 (t-complex 11 like 1)
- TDRD3 (tudor domain containing 3)
- UBR7 (ubiquitin protein ligase E3 component n-recognin 7)
- ZNF586 (zinc finger protein 586)

Down-regulated or lower (68):
- RBCK1 (RANBP2-type and C3HC4-type zinc finger containing 1)
- GRB10 (growth factor receptor bound protein 10)
- ITFG1 (integrin alpha FG-GAP repeat containing 1)
- ALMS1 (ALMS1 centrosome and basal body associated protein)
- ABHD5 (abhydrolase domain containing 5, lysophosphatidic acid acyltransferase)
- ADD3 (adducin 3)
- ITGA8 (integrin subunit alpha 8)
- AOX1 (aldehyde oxidase 1)
- KCNK10 (potassium two pore domain channel subfamily K member 10)
- FUBP1 (far upstream element binding protein 1)
- CAPN6 (calpain 6)
- PRKAR1B (protein kinase cAMP-dependent type I regulatory subunit beta)
- STX1A (syntaxin 1A)
- LAG3 (lymphocyte activating 3)
- ARRB2 (arrestin beta 2)
- IDH3A (isocitrate dehydrogenase (NAD(+)) 3 catalytic subunit alpha)
- FMO2 (flavin containing dimethylaniline monoxygenase 2)
- KLK10 (kallikrein related peptidase 10)
- UBE3C (ubiquitin protein ligase E3C)
- ANK1 (ankyrin 1)
- DECR2 (2,4-dienoyl-CoA reductase 2)
- ABHD6 (abhydrolase domain containing 6, acylglycerol lipase)
- NALF2 (NALCN channel auxiliary factor 2)
- ARHGAP35 (Rho GTPase activating protein 35)
- BCL10 (BCL10 immune signaling adaptor)
- BCKDK (branched chain keto acid dehydrogenase kinase)
- ASMT (acetylserotonin O-methyltransferase)
- CRY2 (cryptochrome circadian regulator 2)
- BAIAP2L2 (BAR/IMD domain containing adaptor protein 2 like 2)
- P2RY14 (purinergic receptor P2Y14)
- LINC00574 (long independently transcribed non-coding RNA 574)
- MVB12B (multivesicular body subunit 12B)
- RFC5 (replication factor C subunit 5)
- DNTTIP2 (deoxynucleotidyltransferase terminal interacting protein 2)
- EIF4B (eukaryotic translation initiation factor 4B)
- AQP1 (aquaporin 1 (Colton blood group))
- RETREG2 (reticulophagy regulator family member 2)
- TAF1D (TATA-box binding protein associated factor, RNA polymerase I subunit D)
- DNAI2 (dynein axonemal intermediate chain 2)
- AGL (amylo-alpha-1,6-glucosidase and 4-alpha-glucanotransferase)
- APEH (acylaminoacyl-peptide hydrolase)
- CD7 (CD7 molecule)
- EPHA3 (EPH receptor A3)
- GAR1 (GAR1 ribonucleoprotein)
- NPAS1 (neuronal PAS domain protein 1)
- CRTAP (cartilage associated protein)
- DLGAP4 (DLG associated protein 4)
- AMZ2 (archaelysin family metallopeptidase 2)
- CDC14B (cell division cycle 14B)
- P2RY2 (purinergic receptor P2Y2)
- AKR7A3 (aldo-keto reductase family 7 member A3)
- CETN3 (centrin 3)
- DNASE1L1 (deoxyribonuclease 1 like 1)
- HEY1 (hes related family bHLH transcription factor with YRPW motif 1)
- AAK1 (AP2 associated kinase 1)
- DDX27 (DEAD-box helicase 27)
- HNRNPL (heterogeneous nuclear ribonucleoprotein L)
- KCNA6 (potassium voltage-gated channel subfamily A member 6)
- GABRA4 (gamma-aminobutyric acid type A receptor subunit alpha4)
- CLSTN1 (calsyntenin 1)
- ALDH3B1 (aldehyde dehydrogenase 3 family member B1)
- DKK3 (dickkopf Wnt signaling pathway inhibitor 3)
- NPAS2 (neuronal PAS domain protein 2)
- ATP6V0E2 (ATPase H+ transporting V0 subunit e2)
- FDFT1 (farnesyl-diphosphate farnesyltransferase 1)
- CRIM1 (cysteine rich transmembrane BMP regulator 1)
- CUL9 (cullin 9)
- ITSN2 (intersectin 2)
